# LJP006 LNCAP 24H-GSK-2126458-0.37

Organism: Homo sapiens
Source: Enrichr library LINCS L1000 Chem Pert
Set type: genes differentially expressed after treatment with a drug or compound
Resource: https://clue.io/

Up-regulated or higher (102):
CREBL2, XIST, CDK19, PDLIM5, IDS, SPATA20, IMPDH2, TPP1, SPP1, TOMM20, PDZD2, C1QB, HNMT, TIMM9, RNASET2, ALDH5A1, PCMTD2, MATN2, SFRP4, PTN, ZNF277, FXR1, WSB1, ENTREP1, BNIP3L,
GOLGA8B, LETMD1, CAMLG, MAN1A1, MT1E, RPL31, GJA1, NCOA2, ZNF91, IRS1, NDRG1, NPIPB3, IRS2, CHI3L1, RSL1D1, FCGBP, SLC35E1, SF3A2, GHR, WAC, SERINC3, ENPP2, SPRY2, SCARB2, GOLGA8H,
CSNK2A2, SMAD3, ZMIZ1, MARCKS, IGBP1, INSR, GOLGA8A, LXN, ASAH1, SH3BGRL, DUSP4, MAFF, S100A13, CAST, DICER1, CPE, FOXN3, ATMIN, SORBS3, LGALS8, SYT17, EIF4B, H2BC5, HSD17B11, TLE1,
IGFBP3, SORL1, PLXNB2, PDGFD, PTEN, ID4, PNMA2, LRP1, IDUA, RPS17, CCNG1, C6orf62, LAPTM5, FOXO4, VPS13B, DEPP1, EIF2D, MAN2B1, MT1X, CD163, KIZ, CA12, EGFR, WWP1, ERBB3,
KCNMA1, C1QA

Down-regulated or lower (97):
ASNS, PCNA, CDC6, GINS1, ELOVL6, LRRC59, TFRC, MCM10, TYRP1, PYCR1, ASF1B, TIMELESS, MCM6, PCLAF, MGP, MCM2, SCML1, PNP, BIRC5, TK1, IGL, MCM7, CTPS1, STMN1, IDH2,
PMAIP1, DTL, PSAT1, FEN1, CHEK2, HSPH1, RRM2, TACC3, IDI1, SKP2, TSPAN8, POLE2, RNASEH2A, GINS2, EIF4EBP1, MCM3, NFIB, HNRNPAB, AK1, CDH1, LSM4, PRPF4, DACH1, TMPO, HMGCS1,
LIMCH1, ZWINT, MARS1, RFC2, DDX3Y, UBE2S, DIO1, BAG3, CENPU, PHGDH, TUBG1, EZH2, RFX5, JPT1, FABP1, MCM5, SUV39H1, ATAD2, LMNB1, LIG1, RFC4, PCK2, RFC3, VRK1, IL7R,
CCNA2, RAB5IF, NELL2, H2AZ1, EBP, SLPI, TRIP13, MELK, CDK2, DDIT4, TMEM47, TPX2, ASS1, CCNE2, CALM1, MYCBP, S100A2, LMO4, CDK1, EREG, CCR2, PHLDA2
